Organism: Homo sapiens
Source: Enrichr library RNAseq Automatic GEO Signatures Human
Set type: genes differentially expressed between conditions of a GEO RNA-seq study

Up-regulated or higher (250):
RPS8 ZNF614 BEX2 BZW2 RPL17 PDCD2 RPS28 SLC44A5 PHB2 MTERF2 RPL18A HPCA RPL10A CFAP36 DCTN3 BOLA1 EXOSC5 RPLP1 EEF1A1P5 ECE2 IKZF5 NFU1 KLHDC2 RPS7 RPS14
MBLAC2 RIPPLY2 C12orf57 RTN1 IRAK1BP1 TADA1 SUMF2 FAM171B NDP SLC19A2 RPS10 RPS3 COA5 RPL35 LRRC75A GDAP1L1 NSMCE2 PPA1 RAB33A RPL28 BKGD GATM ABRAXAS1 MRPS33 SCG3
RPL15 EIF1B CRBN GPX1 LAMP5 ASIC4 RPS13 ARHGDIG DACH1 HSCB PFDN5 RAB3C RSL24D1 RPL5 ACTL6B RPLP2 SDHAF4 EEF1A1P6 DMAC1 SINHCAF RPL24 RPS25 RPS27 UROD BEX1
KLHDC8A CHCHD2 CRADD HFM1 RPL10 RPS28P7 MAGEH1 YBEY ZRANB2 UQCC5 SPRYD4 ZNF32 PGBD3 RDX USF1 TMEM163 NXT2 AC012314.4 GABARAPL2 RBIS PDE1A RPS21 NIPSNAP3A RPL27 COMMD6
LHX8 C19orf48P ETNK1 LYRM4 RPL18 PDIA2 NDUFB7 COMMD3 RPS19 NDUFB1 RPL12 DUSP11 C15orf61 ING4 ERVMER34-1 NOSIP TAGLN3 AC012314.6 MYL4 DPM3 ZBED8 RPL35A RPL36 RPS11 AQP4
SCAND1 RPS23 RPS3A PTRHD1 HSPA8 TAF7 AC012314.1 ALKBH7 COMMD3-BMI1 RPL13 H2AC25 ANKRD49 RPL21 TTC9B THAP5 NPPA RPS12 RPS5 EGFLAM SMDT1 NEUROD4 LYSMD2 CMBL RPP25L C18orf32
SSR2 BBS10 TTC5 CHODL OLFM3 RPSA CRB1 EEF1B2 ATP5F1C RPL9 NUDT10 RLIG1 RPL32 CNRIP1 HAX1 RPL22L1 RPS18 MPG MRPL33 MRPS27 LIPA PEX2 TSLIG2 SRGN FIS1
RPS9 GCK GDPD1 MYNN AC012314.5 LIAS OLA1 RPL41 ATP5MC1 RPS15A LYPLAL1 RPS4X MTHFD2L NPW RPL19 MCRIP1 PRKAG2 TRAPPC13 RPS15 TCEAL1 CEP15 GSTA4 AC012314.3 AC012314.2 MRPL15
GRIA4 RPL9P8 RPL26 FAM216A IFT20 CRIPT PARM1 DUXAP9 RPS29 RPL34 TPT1 SFT2D3 CUTA PPY DPH5 RPL38 COX7A2L CMC1 EEF1A1 SMIM14 RPL13A MED27 SMIM26 NDUFB5 TST
THTPA MCMDC2 STMN2 C17orf75 RPL39 ERGIC3 UQCR11 FAM229B NPM3 ANKS1B IPO5P1 MREG C1QBP CHMP5 PQBP1 GCHFR RPL29 FAU UXT ZNF627 RP11-572P18.1 P2RX3 ATP6V1F DNAAF2 PFDN4

Down-regulated or lower (250):
ABCA2, ABHD2, AC090094.1, ADAMTS7, ADGRL1, AGRN, AHNAK, AKAP13, ALK, AMOTL1, ANKRD52, ARHGAP26, ARHGAP35, ARID1A, ATP2B4, ATP9A, ATXN1L, BAZ2A, BCL9, BCOR, BCR, BPTF, BRD4, CACHD1, CBL,
CCDC88C, CCND1, CDC42BPA, CDC42BPB, CDON, CENPF, CEP131, CGNL1, CHD3, CIT, CLASP1, CLEC16A, CLIP2, CLSTN2, CMTM4, CNN2, CNOT12, COL18A1, COL4A5, COL5A1, COL6A1, COL6A2, CRACD, CREBBP, DCHS1,
DDR1, DDX42, DLG5, DNAH10OS, DNM1, DOT1L, EFR3B, EMILIN1, EP300, EP400, EPHB4, ERC1, EVC, FASN, FAT1, FBLN1, FGFR1, FGFRL1, FLNA, FLNB, FN1, FOXC1, FOXO3, FREM2, FRMD4A,
GOLGA2, GPR161, GRB10, GRK3, GSE1, GTF3C1, H6PD, HCFC1, HECTD4, HEG1, HELZ2, HERC2, HIP1, HIP1R, HIPK2, HK2, HNRNPUL2, HTT, HUWE1, IGF1R, IGF2, IGF2R, IGSF3, INTS1, IQGAP3,
IRF2BPL, IRS2, ITPKB, JCAD, KANK4, KCNK1, KIAA1549, KIAA1549L, KIF1A, KIF1C, KIF26A, KIF26B, KIF5C, KIRREL1, KLF7, KMT2C, KMT2D, LAMA5, LAMC1, LIMCH1, LONRF2, LRP1, MACF1, MAP1B, MAST2,
MDC1, MED13L, MFGE8, MFHAS1, MGAT5, MICAL3, MLLT6, MLXIP, MPRIP, MRC2, MTCL2, MYH10, MYH9, MYO10, MYO1C, NAV1, NAV2, NCOA6, NCOR2, NCR3LG1, NELL2, NEO1, NES, NFAT5, NFIA,
NID1, NLGN2, NOTCH1, NOTCH2, NOTCH3, NTRK2, NUMA1, NUP188, NYNRIN, OTUD7B, PBXIP1, PDZRN3, PHRF1, PKD1, PLEC, PLEKHA6, PLXNA1, PLXNA2, PLXNB2, POLR2A, PPP1R26, PRPF8, PRR14L, PRRC2A, PRRC2B,
PSD3, PTGFRN, PTPN14, PXDN, RAD54L2, RAI1, RIMS3, RNF150, RNF213, RPS6KA2, SERINC5, SH3BP4, SH3PXD2A, SH3PXD2B, SLC2A3P1, SLC6A2, SLC7A1, SLCO3A1, SLIT3, SLITRK6, SOX9, SPEN, SPTAN1, SPTBN1, SRCAP,
SRGAP2, SRGAP3, SRRM2, SSH2, STARD9, SUPT6H, SV2C, SVIL, SYNPO2, TAF15, TANC2, TBC1D16, TBL1X, TBX2, TBX3, TCF20, TCF7L1, TCOF1, TENM4, TET3, THSD4, TIMP2, TLN1, TMEM151B, TMTC2,
TNRC18, TNRC6C, TNS1, TOX2, TP53BP2, TPR, TRIM25, TRIO, TRRAP, TTC28, TTYH3, UNC5B, USP34, VCAN, VCL, VEGFD, VIM, WNK1, YAP1, YLPM1, ZFHX3, ZNF217, ZNF316, ZNF609, ZNF704

Set: Differentially Certinib-Resistant Nb-1 Xenografts GSE82143 1
Study: GSE82143
